# Β2 Β5 Characteristics Chemotherapy GSE118449 1

Organism: Homo sapiens
Source: Enrichr library RNAseq Automatic GEO Signatures Human
Set type: genes differentially expressed between conditions of a GEO RNA-seq study

Up-regulated or higher (250):
ABCC3, ABHD12B, ABI3BP, ACTL6A, ACTN1, ADAM19, ADCY7, ADGRE5, ADGRF1, ADGRG1, AHNAK2, ALAS1, ANTXR2, ANXA1, ANXA11, ANXA2, ANXA5, ANXA7, AP3M1, APOBEC3B, ARHGAP24, ARHGAP29, ARRDC2, ASB9, ASPH,
ATF5, B3GNT3, BCAR3, BHLHE40, BMAL2, BZW2, C1QTNF1, C6orf141, CA12, CAMK2G, CAPG, CASP4, CCDC9B, CD55, CD59, CD70, CDA, CDC42BPB, CDH11, CDH3, CHCHD1, CLDN1, CLDN4, CLGN, CLIP2,
CLMP, COL13A1, CRYBG1, CSRP1, CTSB, CTSZ, CUL2, CXCL1, CYB5R2, CYFIP1, DAP, DCBLD2, DHRS3, DKK1, DLG5, DNAJB1, DOCK10, DPYSL3, DSEL, DTX3L, DUSP4, DUSP6, ECD, EMP1, EPCAM,
EPHA2, ERAP2, ETV5, FABP5, FBXL6, FCHO1, FH, FLNA, FLNB, FOSL1, FOXL1, FST, FTH1, FUT8, GALNT6, GAPDH, GBE1, GPRC5A, GSPT2, HCLS1, HHLA1, HMGA1, HOXB13, HPCAL1, HSP90AA1,
HSPE1, HSPG2, IFIT2, IGF2BP2, IGFBP4, IGFBP6, IL18, INAVA, INTS13, IRS1, ITGA3, ITGA6, ITGB1, ITPR3, JADE2, JMJD1C, KCNMA1, KLF4, KRT80, LASP1, LDHA, LDLR, LGALS1, LGALS3, LMO7,
LOXL2, LPCAT4, LPIN2, LPXN, LRP10, LRRK1, MAFF, MAGEA12, MBNL1, MET, MGLL, MLKL, MMP14, MRPS16, MST1R, MT2A, MTCL1, MYH15, MYL12B, MYOF, NAMPT, NCEH1, NFKBIZ, NIPA1, NPAS2,
NQO1, NRP1, NT5C2, NT5E, NTN4, ODC1, OGDH, OSMR, P2RX5, P4HA1, PALM2AKAP2, PARP12, PARP14, PEG10, PGM5, PHACTR3, PHB1, PHLDA1, PHLDB2, PI3, PKIB, PLAU, PLAUR, PLEKHA6, POLR3A,
PPIF, PRAC1, PRDX6, PTPRH, PXN, QSOX1, RAB27B, RAB32, RAP1B, RASSF8, RCOR1, REEP3, RFFL, RIN2, RPL9P8, SDC1, SEC24C, SEMA4B, SERPINB1, SERPINE1, SH2B3, SH3BGRL3, SH3KBP1, SHISA3, SIDT1,
SLC20A1, SLC38A1, SLC38A2, SLC44A3-AS1, SLC4A7, SLC52A2, SLFN5, SMAD3, SMAGP, SP100, SPINT1, SPRED1, SPRY1, SPRY4, SPTSSB, SQSTM1, ST3GAL1, ST6GAL1, STX1A, TFRC, TGFA, TGFBR2, TGIF1, THSD4, TIMP2,
TM4SF1, TMEM158, TMEM43, TMSB10, TMSB4X, TNFRSF12A, TNS2, TNS3, TPCN1, TRHDE, TRIM58, TSPAN15, TUBA1C, TUBA4A, TXNRD1, UBE2Z, VCL, VDAC2, VEGFC, WWTR1, XPOT, ZCCHC24, ZNF185, ZNF827, ZYX

Down-regulated or lower (250):
ABAT, ADGRB2, ADGRL3, AFDN, AKT3, ALDH2, AMPH, ANKRD13C, ANKRD33B, ANXA6, APBB1, ARID3A, ASRGL1, ATF4, ATP5IF1, ATP6V0A1, ATPAF1, B4GALNT3, BASP1, BRD2, CADM1, CCDC117, CDKN2C, CDX2, CENPV,
CERK, CERS1, CHAF1B, CKB, CLCC1, CLSTN3, CNN3, CNTNAP2, COP1, CSNK1E, CTNNA1, CXADR, DCP2, DDX17, DEPDC1, DEPDC7, DHFR, DIS3, DMBX1, DONSON, DPYSL5, DSP, EFNA5, EPB41, EPHA4,
ERLIN2, ETFA, ETNK2, FAM89A, FBLN1, FBN1, FMN2, FOXC1, FOXF1, FOXRED2, FRMD4A, G3BP2, GALT, GAREM2, GATA2, GATA4, GRK3, GSTM2, GSTP1, GXYLT1, HECA, HERC5, HIC2, HLA-DQB1, HLA-DRB1,
HOOK1, HOXA1, HOXA10, HOXA11, HOXA5, HOXA9, HOXB9, HOXD9, HS3ST3B1, ID2, ID4, IGF1R, IGF2BP1, IGFBP7, IGSF3, IQGAP2, JAM3, JMY, KAZN, KBTBD11, KCNQ2, KCTD12, KIF1A, KIF26B, KIF5B,
KIT, KLHL9, KREMEN1, LAMC1, LDAH, LEF1, LMX1B, LRCH2, MAP3K1, MAPRE2, MBNL3, MCAM, MCC, MCM2, MCM4, MCM5, MCM6, MEGF8, MEIS1, MGARP, MTF2, MTG1, MTR, MTURN, MUM1,
MYH10, NASP, NAV1, NCAM1, NDFIP2, NEO1, NID2, NNT, NRAS, NUDT5, NXN, PAG1, PAX6, PBX1, PCDH17, PCDH7, PCGF6, PDE4DIP, PGAP4, PHACTR4, PI4KAP1, PITX2, PLCG2, PNMA8A, POLE,
POU4F1, PPP1R14C, PRDM16, PRPF38A, PRR14L, PRXL2A, PTEN, PTER, PTGFRN, PTK7, PTPN13, RAB11FIP4, RAB31, RAB5C, RAC3, RADX, RASGRF2, RBBP4, RFLNB, RHOB, RMND5A, RNF128, RNF138, RNF2, RNF38,
RNF40, ROBO1, RPL18, RPL9, RPRD1A, RPS15, RPS19, RPS2, RPS2P5, RPS4X, RRAGD, RTN1, SALL3, SATB2, SCN5A, SDC2, SDC3, SDHC, SEMA6A, SEPTIN11, SEPTIN3, SERBP1, SESN3, SFMBT2, SGTB,
SH3PXD2A, SIKE1, SIM1, SLC16A10, SLC1A5, SMOC1, SNRPD3, SNX5, SORT1, SPON1, SRGAP2C, SRSF4, ST6GALNAC3, STAMBP, STAT3, STOX2, STX12, SUPT5H, TBCE, TENM1, TLE4, TMEM100, TOMM20, TOR1AIP2, TP53,
TRO, TSPAN14, TSPAN18, TUBGCP6, UNC5B, USP1, USP11, USP33, WDR41, WLS, YBX3, ZBTB18, ZDBF2, ZEB2, ZIC2, ZIC5, ZNF24, ZNF28, ZNF320, ZNF512, ZNF518A, ZNF608, ZNF703, ZNF721, ZSWIM6

Study: GSE118449
